Organism: Homo sapiens
Source: Harmonizome dataset NIBR DRUG-seq U2OS MoA Box Gene Expression Profiles
Set type: drug perturbation
Association: gene-drug perturbation associations by differential expression of gene following drug perturbation
Measurement: gene expression by RNA-seq

Increased expression (62):
RPL18A, RPLP1, FAU, KISS1, RPS3, CRYAB, UBC, RPL38, NDUFA11, C19orf33, RPS21, RPS29, MYL2, ATP6V0B, RPS9, RPS10, RPLP0, MRPL52, UQCR11, RPS27, PSMB3, ROMO1, TGM2, IFI27L2, IFITM3,
GUK1, RPS15, RPLP2, COX8A, S100A2, RPL30, LGALS1, APOBEC3B, GSTP1, ATOX1, NDUFB10, POLR2L, SSR4, RPL28, RPL27, MRPL14, RBP1, RPS17, RPL37, UBA52, MZT2B, FES, S100A6, MDFI, TMBIM6,
C12orf57, SCARA3, COX6B1, ATP5MF, MLF2, YIF1B, NDUFA2, NDUFA9, TMEM160, RHOC, LSM7, RPS5

Decreased expression (44):
MYL6, ZNF740, NFKBIA, SF3B6, PPDPF, DHRS2, PKM, KDM3B, YBX3, TARDBP, ATXN1L, HNRNPA2B1, CCNI, SENP1, ARHGEF25, ARF6, ESYT1, RXYLT1, RAB11FIP1, MCM3, MAGED1, IMPDH1, SPG21, TAF13, SLC7A1,
EIF1, CDC20, KPNB1, RBFA, SRRM2, ANLN, ELAVL1, FLNC, HNRNPM, EEF1A1, RPL11, TRIM8, PMEPA1, POTEF, ERH, RPL4, RHOB, YBX1, RRM2

Gene set: BD-39-KG21_10uM
Dose=10uM, Selegiline, MAO-B Inhibitors targeting MAOB (Novartis, 26757)
Link: https://pubchem.ncbi.nlm.nih.gov/compound/26757
